Organism: Mus musculus
Source: Enrichr library RummaGEO DrugPerturbations 2025
Set type: genes differentially expressed after treatment with a drug or compound
Resource: https://rummageo.com/

Up-regulated or higher (140):
- Acan (aggrecan)
- Adamts1 (ADAM metallopeptidase with thrombospondin type 1 motif 1)
- Adgrg1 (adhesion G protein-coupled receptor G1)
- Aen (apoptosis enhancing nuclease)
- Aggf1 (angiogenic factor with G patch and FHA domains 1)
- Aoc2 (amine oxidase copper containing 2)
- Ap5m1 (adaptor-related protein complex 5, mu 1 subunit)
- Apold1 (apolipoprotein L domain containing 1)
- Aqp1 (aquaporin 1)
- Armcx5 (armadillo repeat containing, X-linked 5)
- Arvcf (armadillo repeat gene deleted in velocardiofacial syndrome)
- Atp6v1g2 (ATPase, H+ transporting, lysosomal V1 subunit G2)
- B4galt4 (UDP-Gal:betaGlcNAc beta 1,4-galactosyltransferase, polypeptide 4)
- Bbs12 (Bardet-Biedl syndrome 12)
- Btg2 (BTG anti-proliferation factor 2)
- Cbx4 (chromobox 4)
- Ccdc190 (coiled-coil domain containing 190)
- Ccer1 (coiled-coil glutamate-rich protein 1)
- Ccn2 (cellular communication network factor 2)
- Cdkn1a (cyclin dependent kinase inhibitor 1A)
- Cemip2 (cell migration inducing hyaluronidase 2)
- Cfap99 (cilia and flagella associated protein 99)
- Cntrob (centrobin, centrosomal BRCA2 interacting protein)
- Csrnp1 (cysteine-serine-rich nuclear protein 1)
- Cyp39a1 (cytochrome P450, family 39, subfamily a, polypeptide 1)
- Ddias (DNA damage-induced apoptosis suppressor)
- Echdc1 (enoyl Coenzyme A hydratase domain containing 1)
- Eda2r (ectodysplasin A2 receptor)
- Ei24 (etoposide induced 2.4 mRNA)
- Enpp4 (ectonucleotide pyrophosphatase/phosphodiesterase 4)
- Epha4 (Eph receptor A4)
- Ereg (epiregulin)
- Errfi1 (ERBB receptor feedback inhibitor 1)
- Etf1 (eukaryotic translation termination factor 1)
- Fam107a (family with sequence similarity 107, member A)
- Fam110a (family with sequence similarity 110, member A)
- Fam117b (family with sequence similarity 117, member B)
- Fam216a (family with sequence similarity 216, member A)
- Fam91a1 (family with sequence similarity 91, member A1)
- Fas (Fas cell surface death receptor)
- Fbxo28 (F-box protein 28)
- Fgf10 (fibroblast growth factor 10)
- Fosl2 (fos-like antigen 2)
- Fubp1 (far upstream element (FUSE) binding protein 1)
- Fzd1 (frizzled class receptor 1)
- Fzd6 (frizzled class receptor 6)
- Gdf15 (growth differentiation factor 15)
- Gfpt2 (glutamine fructose-6-phosphate transaminase 2)
- Gimap8 (GTPase, IMAP family member 8)
- Glo1 (glyoxalase 1)
- Gsk3a (glycogen synthase kinase 3 alpha)
- Gtse1 (G two S phase expressed protein 1)
- Harbi1 (harbinger transposase derived 1)
- Helz (helicase with zinc finger domain)
- Hhex (hematopoietically expressed homeobox)
- Hmmr (hyaluronan mediated motility receptor (RHAMM))
- Hnrnpa1 (heterogeneous nuclear ribonucleoprotein A1)
- Hnrnph2 (heterogeneous nuclear ribonucleoprotein H2)
- Iffo2 (intermediate filament family orphan 2)
- Igf2 (insulin-like growth factor 2)
- Igsf9b (immunoglobulin superfamily, member 9B)
- Inhbb (inhibin beta-B)
- Irs2 (insulin receptor substrate 2)
- Kcna5 (potassium voltage-gated channel, shaker-related subfamily, member 5)
- Klf13 (Kruppel-like transcription factor 13)
- Klf4 (Kruppel-like transcription factor 4 (gut))
- Klhdc7a (kelch domain containing 7A)
- Klhl4 (kelch-like 4)
- Lcmt2 (leucine carboxyl methyltransferase 2)
- Maff (Maf bZIP transcription factor F)
- Magee2 (MAGE family member E2)
- Marveld2 (MARVEL (membrane-associating) domain containing 2)
- METTL2A
- Mmgt1 (membrane magnesium transporter 1)
- Ndnf (neuron-derived neurotrophic factor)
- Nfyb (nuclear transcription factor-Y beta)
- Notch4 (notch 4)
- Nr4a3 (nuclear receptor subfamily 4, group A, member 3)
- Nsdhl (NAD(P) dependent steroid dehydrogenase-like)
- Nuak2 (NUAK family, SNF1-like kinase, 2)
- Nudt4 (nudix hydrolase 4)
- Oma1 (OMA1 zinc metallopeptidase)
- Or52h1 (olfactory receptor family 52 subfamily H member 1)
- Otud1 (OTU domain containing 1)
- Pced1a (PC-esterase domain containing 1A)
- Pde12 (phosphodiesterase 12)
- Per1 (period circadian clock 1)
- Phf10 (PHD finger protein 10)
- Phlda3 (pleckstrin homology like domain, family A, member 3)
- Pi16 (peptidase inhibitor 16)
- Pik3r3 (phosphoinositide-3-kinase regulatory subunit 3)
- Ppp2r5d (protein phosphatase 2, regulatory subunit B', delta)
- Prkn (parkin RBR E3 ubiquitin protein ligase)
- Ptdss2 (phosphatidylserine synthase 2)
- Ptp4a1 (protein tyrosine phosphatase 4a1)
- Rasa2 (RAS p21 protein activator 2)
- Rbm12 (RNA binding motif protein 12)
- Rbm14 (RNA binding motif protein 14)
- Rell1 (RELT-like 1)
- Rhobtb3 (Rho-related BTB domain containing 3)
- Rnf169 (ring finger protein 169)
- Rpl3l (ribosomal protein L3-like)
- Rps18 (ribosomal protein S18)
- Rps2 (ribosomal protein S2)
- Rtp3 (receptor transporter protein 3)
- S1pr1 (sphingosine-1-phosphate receptor 1)
- Samd10 (sterile alpha motif domain containing 10)
- Saxo1 (stabilizer of axonemal microtubules 1)
- Sema7a (sema domain, immunoglobulin domain (Ig), and GPI membrane anchor, (semaphorin) 7A)
- Sesn2 (sestrin 2)
- Sgms1 (sphingomyelin synthase 1)
- Sik1 (salt inducible kinase 1)
- Sike1 (suppressor of IKBKE 1)
- Slc16a6 (solute carrier family 16 (monocarboxylic acid transporters), member 6)
- Slc16a8 (solute carrier family 16 (monocarboxylic acid transporters), member 8)
- Slc17a5 (solute carrier family 17 (anion/sugar transporter), member 5)
- Slc25a25 (solute carrier family 25 (mitochondrial carrier, phosphate carrier), member 25)
- Slc25a35 (solute carrier family 25, member 35)
- Slc30a1 (solute carrier family 30 (zinc transporter), member 1)
- Slc38a1 (solute carrier family 38, member 1)
- Slitrk3 (SLIT and NTRK-like family, member 3)
- Sox30 (SRY (sex determining region Y)-box 30)
- Spdya (speedy/RINGO cell cycle regulator family, member A)
- Sprtn (SprT-like N-terminal domain)
- Tamalin (trafficking regulator and scaffold protein tamalin)
- Polk (polymerase (DNA directed), kappa)
- Thsd1 (thrombospondin, type I, domain 1)
- Tmem62 (transmembrane protein 62)
- Tmx4 (thioredoxin-related transmembrane protein 4)
- Trmt9b (tRNA methyltransferase 9B)
- Trp53inp1 (transformation related protein 53 inducible nuclear protein 1)
- Ttc34 (tetratricopeptide repeat domain 34)
- Ucp2 (uncoupling protein 2 (mitochondrial, proton carrier))
- Uroc1 (urocanase domain containing 1)
- Wdr75 (WD repeat domain 75)
- Whr1 (winged helix repair factor 1)
- Xpo1 (exportin 1)
- Zbtb2 (zinc finger and BTB domain containing 2)
- Zfp280c (zinc finger protein 280C)
- Zfp622 (zinc finger protein 622)

Down-regulated or lower (172):
Ablim2, Ackr1, Acsm5, Adamtsl5, Ankrd1, Aplp1, Arhgap9, Arhgef19, Asb2, Asb5, Aspn, Bambi, Bcl11b, Bcl7b, Bhlhe41, Cacnb2, Ccdc69, Cd74, Cdk18, Cds1, Cib3, Cnga1, Cpne4, Cpxm2, Crhr2,
Crym, Csf1r, Cxxc5, Ddx43, Decr2, Dhdds, Dipk1b, Dnajb5, Dok7, Dpy19l2, Eif4e, Engase, Entrep1, Epn3, Epor, Fads3, Fam151a, Fam174b, Fbxl22, Fdft1, Galnt9, Gjb5, Glp2r, Glyatl3, Gna12,
Gpr15, Gpr157, Gpr158, Gpsm1, Grb14, Grm1, Gstt1, Hccs, Hck, HLA-DQA1, Hs3st5, Idh1, Irx4, Kank2, Kcnh2, Kcnn2, Kcnq1, Kif6, Kifc3, Krt14, L3mbtl1, Lamb3, Lin37, Lix1, Lrrc10,
Lrrc14b, Lrrc20, Lrrc4b, Ltb, Mapk13, Meak7, Meiob, Mid1ip1, Mip, Mpg, Mpv17l, Mrc1, Msl3, Mthfd2, Myo1f, Myorg, Nacc2, Neurl1a, Nfix, Nfyc, Nmnat3, Nppb, Nr2c2ap, P2rx5, Pacrg,
Pah, Pbx1, Pdxk, Pheta1, Pla2g7, Pnpo, Polr3d, Pomk, Popdc2, Ppil1, Ppp1r13l, Prr33, Prune2, Psd4, Pstpip1, Raf1, Rasl11b, Rbfox1, Rbpms, Rcor2, Rgs11, Rnf151, Rnf207, Rspo2, Rspo3,
Rtn4r, Scn4b, Sco2, Septin6, Serpinf2, Sgta, Shld1, Slc1a4, Slc22a3, Slc25a29, Slc26a6, Slc7a4, Smarcd1, Smtn, Spata31f3, Spi1, Srcin1, Srrm4, Srsf1, St3gal6, St6galnac6, Stab2, Supt3, Tacc2, Tbccd1,
Tbx21, Tdrp, Tef, Tgfbi, Tlr7, Tmem268, Tmem41a, Tmem82, Tmprss4, Tnfaip8, Togaram2, Trip10, Trmt5, Ttc7, Twf2, Vegfd, Wdr1, Wfdc2, Yars1, Zbtb7b, Zfp768, ZNF213

Gene list: GSE157904 0 V 1 DOXORUBICIN MOUSE
Study: GSE157904
